Organism: Homo sapiens
Source: Harmonizome dataset LINCS L1000 CMAP Chemical Perturbation Consensus Signatures
Set type: small molecule perturbation
Association: gene-small molecule associations by differential expression of gene following small molecule perturbation
Measurement: gene expression by L1000 assay

Decreased expression (19):
NFKBIA TBP HSPA8 SUV39H1 NGDN TIPARP JMJD6 SLC6A2 CDC25A TTC4 BRPF1 EIF4ENIF1 MRM3 ZNF202 TMEM11 CHERP GEMIN4 BAG5 CSTF1

Set: dactinomycin
